# LY2090314

Organism: Homo sapiens
Source: Harmonizome dataset DeepCoverMOA Drug Mechanisms of Action
Set type: drug perturbation
Association: gene-small molecule associations by differential expression of gene following small molecule perturbation
Measurement: protein expression by mass spectrometry

High expression (99):
MCOLN2 ZNF12 F5 CTNNB1 ZNF503 ALPK3 TSPAN3 SLC26A11 GSKIP CLCN2 MAST2 LARGE2 CCDC14 MSX1 PAAF1 TTC17 CYP51A1 GDF15 EPB41L1 RCAN1 SLC4A2 DNAJB9 ZNF385A MAST3 GALNT5
RNF146 WWC1 CBARP FKBP14 ICAM5 ITPKA SLC38A7 NDFIP2 JUN TENT2 BHLHA15 GLMP CD63 ATF3 SH3RF2 ARHGEF4 SLC39A3 NRXN3 MOCOS TDG TCF7 SEMA3C RXYLT1 GEMIN7 HSD11B2
ENTPD2 TRIAP1 FDXR SPPL2B FBXL6 SEC24D NPDC1 SEC61B NAT9 SLC4A11 MAN1A1 MACC1 OPLAH AURKA LRPAP1 PDLIM3 MAGED1 LETMD1 RNF167 MYPOP ZNF771 BMP4 CYBA TTC13 MCPH1
DHCR7 ASB13 ERN1 ALAS1 TMEM68 GTF2IRD1 TNFRSF10B EIF2B4 QPCTL SYTL1 RNF170 KLF13 TTYH3 CCDC82 STEAP1 ZNF655 TRPM7 TFAP2A PLD3 RBCK1 LMF1 NPTXR ARL4A AJUBA

Low expression (99):
- MT2A (metallothionein 2A)
- CALCOCO1 (calcium binding and coiled-coil domain 1)
- SMAD3 (SMAD family member 3)
- DUSP7 (dual specificity phosphatase 7)
- SLC16A6 (solute carrier family 16 member 6)
- ZRANB1 (zinc finger RANBP2-type containing 1)
- SUN2 (Sad1 and UNC84 domain containing 2)
- TNFRSF6B (TNF receptor superfamily member 6b)
- ENC1 (ectodermal-neural cortex 1)
- CDC25C (cell division cycle 25C)
- ODC1 (ornithine decarboxylase 1)
- LATS2 (large tumor suppressor kinase 2)
- WNT16 (Wnt family member 16)
- BCAM (basal cell adhesion molecule (Lutheran blood group))
- TFPI (tissue factor pathway inhibitor)
- ZNF185 (zinc finger protein 185 with LIM domain)
- AXL (AXL receptor tyrosine kinase)
- PCDH1 (protocadherin 1)
- GRB7 (growth factor receptor bound protein 7)
- CDKN3 (cyclin dependent kinase inhibitor 3)
- ADGRF1 (adhesion G protein-coupled receptor F1)
- ERRFI1 (ERBB receptor feedback inhibitor 1)
- RAB19 (RAB19, member RAS oncogene family)
- ADGRG6 (adhesion G protein-coupled receptor G6)
- FAM117A (family with sequence similarity 117 member A)
- TUFT1 (tuftelin 1)
- AKAP12 (A-kinase anchoring protein 12)
- NBR1 (NBR1 autophagy cargo receptor)
- RALGPS2 (Ral GEF with PH domain and SH3 binding motif 2)
- IQGAP3 (IQ motif containing GTPase activating protein 3)
- ELF3 (E74 like ETS transcription factor 3)
- VSIR (V-set immunoregulatory receptor)
- SLC38A2 (solute carrier family 38 member 2)
- GJB3 (gap junction protein beta 3)
- UHRF1 (ubiquitin like with PHD and ring finger domains 1)
- DUSP6 (dual specificity phosphatase 6)
- CCNDBP1 (cyclin D1 binding protein 1)
- CCDC186 (coiled-coil domain containing 186)
- ELFN2 (extracellular leucine rich repeat and fibronectin type III domain containing 2)
- MLPH (melanophilin)
- ADD3 (adducin 3)
- ZNF142 (zinc finger protein 142)
- FCHO1 (FCH and mu domain containing endocytic adaptor 1)
- CASTOR2 (cytosolic arginine sensor for mTORC1 subunit 2)
- ATXN3 (ataxin 3)
- NDE1 (nudE neurodevelopment protein 1)
- GRHL1 (grainyhead like transcription factor 1)
- CEP44 (centrosomal protein 44)
- CDC25B (cell division cycle 25B)
- KIAA0586 (KIAA0586)
- STMN3 (stathmin 3)
- PJA2 (praja ring finger ubiquitin ligase 2)
- KCNN4 (potassium calcium-activated channel subfamily N member 4)
- NDC80 (NDC80 kinetochore complex component)
- PAIP2 (poly(A) binding protein interacting protein 2)
- TNS4 (tensin 4)
- ELFN1 (extracellular leucine rich repeat and fibronectin type III domain containing 1)
- H1-10 (H1.10 linker histone)
- UBE2E2 (ubiquitin conjugating enzyme E2 E2)
- CYP24A1 (cytochrome P450 family 24 subfamily A member 1)
- GAS2L3 (growth arrest specific 2 like 3)
- CCDC170 (coiled-coil domain containing 170)
- C1orf226 (chromosome 1 open reading frame 226)
- TDRKH (tudor and KH domain containing)
- TCF7L2 (transcription factor 7 like 2)
- FBXL20 (F-box and leucine rich repeat protein 20)
- ZNF564 (zinc finger protein 564)
- SPSB3 (splA/ryanodine receptor domain and SOCS box containing 3)
- SORL1 (sortilin related receptor 1)
- FAM117B (family with sequence similarity 117 member B)
- NUF2 (NUF2 component of NDC80 kinetochore complex)
- EPS8 (EGFR pathway substrate 8, signaling adaptor)
- EHD2 (EH domain containing 2)
- ZNF740 (zinc finger protein 740)
- PRSS8 (serine protease 8)
- F3 (coagulation factor III, tissue factor)
- PLEKHA3 (pleckstrin homology domain containing A3)
- CEP55 (centrosomal protein 55)
- WBP2 (WW domain binding protein 2)
- MKLN1 (muskelin 1)
- RTN4R (reticulon 4 receptor)
- NFE2L3 (NFE2 like bZIP transcription factor 3)
- SERPINE1 (serpin family E member 1)
- ZNF217 (zinc finger protein 217)
- NR1D1 (nuclear receptor subfamily 1 group D member 1)
- PDCD4 (programmed cell death 4)
- DLG5 (discs large MAGUK scaffold protein 5)
- RTN2 (reticulon 2)
- NEK7 (NIMA related kinase 7)
- SDC4 (syndecan 4)
- APBB1 (amyloid beta precursor protein binding family B member 1)
- ARHGAP29 (Rho GTPase activating protein 29)
- ZER1 (zyg-11 related cell cycle regulator)
- NES (nestin)
- PHF19 (PHD finger protein 19)
- MTUS1 (microtubule associated scaffold protein 1)
- CENPU (centromere protein U)
- DUSP5 (dual specificity phosphatase 5)
- H2AC21 (H2A clustered histone 21)

Link: https://pubchem.ncbi.nlm.nih.gov/compound/10029385
